Experiment: KLF15 DEFICIENCY MOUSE GSE7137 CREEDSID GENE 676 UP
Species: Mus musculus (genes given as human orthologs)
Database: ChEA3 benchmark signatures
Content: genes that go up after a single transcription factor is knocked out, knocked down or overexpressed (GEO study)

Genes (130):
ACTA1 ACTB ACTN3 AGL ALDOA AP2M1 APBA3 APLP2 APOBEC2 APOD ARL6IP5 ATP1B2 ATP2A1 ATP5F1E ATP5MC1 ATP5MC3 BSG CAP2 CAPN3 CAPZA2 CASQ1 CD24 CDKN1A CEBPD CHAC1
CHCHD10 CITED2 CKM CLIP1 CMYA5 CNBP COX5B COX8BP COXFA4 CPT1B CSDE1 CST3 CYSTM1 DCN DDI2 DRAP1 DUSP13B EEF1A2 ENO3 FAU FBXO32 FKBP5 FTH1 GAPDH GOT1
GPT2 GPX3 HECTD1 HSPB7 IRS1 JPH1 JPH2 LAPTM4A LDHA LGALS1 LRRC58 MALAT1 MB MGST3 MKNK2 MYF6 MYH4 MYL1 MYL11 MYOM2 MYOZ1 NDUFA3 NEAT1 NEDD4 NET1
NPC1 NRAP PARK7 PDE4DIP PDHA1 PDLIM3 PDLIM7 PFKM PFN1 PGAM2 PHKB PIGQ PKM PPP1R3C PSMB2 PSMB7 PSMD8 PVALB PYGM RAB12 RABAC1 RPL28 RPL39 RPL41 RPS2
RTN2 RTN4 RYR1 SAR1B SCN4A SELENOW SESN1 SQSTM1 SYNPO2 TCAP TECR TLE5 TMEM38A TNNC2 TNNI2 TNNT3 TNS1 TPI1 TPM1 TPT1 TRIM54 TTN TXNIP UBA52 UQCR11
USP13 VDAC1 YBX3 ZBED5 ZFAND5
